Organism: Homo sapiens
Source: Enrichr library LINCS L1000 Chem Pert
Set type: genes differentially expressed after treatment with a drug or compound
Resource: https://clue.io/

Up-regulated or higher (8):
- ADH5 (alcohol dehydrogenase 5 (class III), chi polypeptide)
- NOP14-AS1 (NOP14 antisense RNA 1)
- CIB2 (calcium and integrin binding family member 2)
- ANKRD12 (ankyrin repeat domain 12)
- RETREG2 (reticulophagy regulator family member 2)
- ADARB1 (adenosine deaminase RNA specific B1)
- CD81 (CD81 molecule)
- FRS2 (fibroblast growth factor receptor substrate 2)

Down-regulated or lower (10):
- DDIT4 (DNA damage inducible transcript 4)
- AMDHD2 (amidohydrolase domain containing 2)
- KIF18B (kinesin family member 18B)
- FAM149B1 (family with sequence similarity 149 member B1)
- CARMIL1 (capping protein regulator and myosin 1 linker 1)
- SH3BP5 (SH3 domain binding protein 5)
- ZNF287 (zinc finger protein 287)
- AURKA (aurora kinase A)
- PRPF18 (pre-mRNA processing factor 18)
- NOS3 (nitric oxide synthase 3)

Gene list: CPC018 HT29 6H-cgp 53353-10.0
